Organism: Homo sapiens
Source: Harmonizome dataset Tahoe Therapeutics Tahoe 100M Perturbation Atlas
Set type: drug perturbation
Association: gene-drug perturbation associations by differential expression of gene following drug perturbation
Measurement: gene expression by RNA-seq

Increased expression (100):
CALM1, HSP90AA1, SERPINE1, PITPNC1, CRIM1, ASPH, CLMP, HMGA2, TMSB10, KPNA4, NDRG1, INHBA, COL6A1, LDHA, CD44, RCOR1, CD55, POTEF, EXT1, FOSB, ATP2B1, KCNMA1, COL6A3, IGF2, TPI1,
INTS6, SPOCK1, EGFR, MAP4K4, TM4SF1, TPT1, UACA, ZSWIM6, HLA-A, ZBTB38, SLC4A7, VCL, TIMP1, IL11, MAP1B, MYO10, ENO1, LAMC1, MSN, ABL2, DST, GLS2, KLF12, PDLIM5, RASSF8,
DSTN, SIPA1L1, RPS3, GRAMD1B, EIF4G2, ATXN1, TOP2A, RRM2, IL1RAPL1, SPARC, FNDC3A, JARID2, HOMER1, RPS4X, SYAP1, DLG1, ENO2, NAV1, CLTC, FBXL7, CTNNA1, ACTN1, PRSS23, AKAP13, ZEB1,
ERC1, LHFPL2, LMO7, PDE4D, JAG1, NFKB1, PMEPA1, PSME4, CASK, FER, EIF5, PABPC1, TAGLN2, KCNQ5, PPFIBP1, SMYD3, RPL12, B2M, HMGA1, EHBP1, TFRC, MT2A, HIVEP2, ARIH1, C6orf62

Decreased expression (100):
- HSP90B1 (heat shock protein 90 beta family member 1)
- GAPDH (glyceraldehyde-3-phosphate dehydrogenase)
- HSPA5 (heat shock protein family A (Hsp70) member 5)
- PTMA (prothymosin alpha)
- ERRFI1 (ERBB receptor feedback inhibitor 1)
- CANX (calnexin)
- IGFBP3 (insulin like growth factor binding protein 3)
- PDIA3 (protein disulfide isomerase family A member 3)
- NGLY1 (N-glycanase 1)
- AHNAK (AHNAK nucleoprotein)
- RPLP1 (ribosomal protein lateral stalk subunit P1)
- ITGB1 (integrin subunit beta 1)
- SLC25A37 (solute carrier family 25 member 37)
- LAMB3 (laminin subunit beta 3)
- RNMT (RNA guanine-7 methyltransferase)
- ELL2 (elongation factor for RNA polymerase II 2)
- SIPA1L3 (signal induced proliferation associated 1 like 3)
- PRKRIP1 (PRKR interacting protein 1)
- OGA (O-GlcNAcase)
- P4HA1 (prolyl 4-hydroxylase subunit alpha 1)
- CALR (calreticulin)
- KPNB1 (karyopherin subunit beta 1)
- PDIA4 (protein disulfide isomerase family A member 4)
- KDM3A (lysine demethylase 3A)
- RPS6 (ribosomal protein S6)
- GOLGA4 (golgin A4)
- ZMYND8 (zinc finger MYND-type containing 8)
- IER3 (immediate early response 3)
- CDH13 (cadherin 13)
- P4HA2 (prolyl 4-hydroxylase subunit alpha 2)
- WDR45B (WD repeat domain 45B)
- CDCP1 (CUB domain containing protein 1)
- SLC5A3 (solute carrier family 5 member 3)
- HDLBP (high density lipoprotein binding protein)
- GNAS (GNAS complex locus)
- PJA2 (praja ring finger ubiquitin ligase 2)
- TUBB6 (tubulin beta 6 class V)
- BACE2 (beta-secretase 2)
- ITGA2 (integrin subunit alpha 2)
- MYH9 (myosin heavy chain 9)
- DNMBP (dynamin binding protein)
- POM121 (POM121 transmembrane nucleoporin)
- PCBP3 (poly(rC) binding protein 3)
- DDIT4 (DNA damage inducible transcript 4)
- RIN2 (Ras and Rab interactor 2)
- RAB1A (RAB1A, member RAS oncogene family)
- POLR2A (RNA polymerase II subunit A)
- FAM13A (family with sequence similarity 13 member A)
- SNX14 (sorting nexin 14)
- EGR1 (early growth response 1)
- TMEM165 (transmembrane protein 165)
- GPC5 (glypican 5)
- ADM (adrenomedullin)
- CFDP1 (chromatin remodeling protein CFDP1)
- RNF24 (ring finger protein 24)
- HSP90AB1 (heat shock protein 90 alpha family class B member 1)
- NPEPPS (aminopeptidase puromycin sensitive)
- LMAN1 (lectin, mannose binding 1)
- RPS29 (ribosomal protein S29)
- CBFA2T2 (CBFA2/RUNX1 partner transcriptional co-repressor 2)
- RBMS3 (RNA binding motif single stranded interacting protein 3)
- CEP350 (centrosomal protein 350)
- TAC4 (tachykinin precursor 4)
- RASA3 (RAS p21 protein activator 3)
- WASF2 (WASP family member 2)
- MINDY2 (MINDY lysine 48 deubiquitinase 2)
- KANSL1 (KAT8 regulatory NSL complex subunit 1)
- COL5A1 (collagen type V alpha 1 chain)
- TAF15 (TATA-box binding protein associated factor 15)
- PFKP (phosphofructokinase, platelet)
- UBA2 (ubiquitin like modifier activating enzyme 2)
- CAVIN1 (caveolae associated protein 1)
- TGFBR2 (transforming growth factor beta receptor 2)
- BHLHE41 (basic helix-loop-helix family member e41)
- RNF149 (ring finger protein 149)
- COL4A2 (collagen type IV alpha 2 chain)
- AKAP10 (A-kinase anchoring protein 10)
- E2F7 (E2F transcription factor 7)
- POM121C (POM121 transmembrane nucleoporin C)
- RPL14 (ribosomal protein L14)
- HOOK2 (hook microtubule tethering protein 2)
- MMP12 (matrix metallopeptidase 12)
- TPM1 (tropomyosin 1)
- TAS2R14 (taste 2 receptor member 14)
- TM9SF3 (transmembrane 9 superfamily member 3)
- RPS20 (ribosomal protein S20)
- MAP3K2 (mitogen-activated protein kinase kinase kinase 2)
- DDX17 (DEAD-box helicase 17)
- TCF25 (TCF25 ribosome quality control complex subunit)
- COG5 (component of oligomeric golgi complex 5)
- PTPRJ (protein tyrosine phosphatase receptor type J)
- CALU (calumenin)
- HNRNPU (heterogeneous nuclear ribonucleoprotein U)
- KLF6 (KLF transcription factor 6)
- NAMPT (nicotinamide phosphoribosyltransferase)
- SLC6A6 (solute carrier family 6 member 6)
- LIMCH1 (LIM and calponin homology domains 1)
- ACBD3 (acyl-CoA binding domain containing 3)
- IRF2BP2 (interferon regulatory factor 2 binding protein 2)
- FNBP1 (formin binding protein 1)

Set: 18β-Glycyrrhetinic acid_HOP62
18β-Glycyrrhetinic acid perturbation in HOP62 cell line (Tahoe Therapeutics)
